Gene list: CRCGN015_MCF10A_48H:B05
Species: Homo sapiens
Database: Harmonizome dataset Carcinogenome Chemical Perturbation Carcinogenicity Signatures
Description: DMSO perturbation at 48 h in MCF10A (Carcinogenome)
Set type: small molecule perturbation
Association: gene-small molecule perturbation associations by differential expression of gene following small molecule perturbation
Measurement: gene expression by L1000 assay

Increased expression (18):
ABHD6, SRC, BAX, FPGS, APH1A, USP7, MICALL1, EXOSC4, AP1S1, PSMB5, TBC1D10B, VAPB, DNASE1L3, NT5DC2, DYNLL1, CTSZ, PLAC8, BDH1

Decreased expression (44):
- CDC20 (cell division cycle 20)
- ACOT9 (acyl-CoA thioesterase 9)
- ANXA3 (annexin A3)
- TRAPPC3 (trafficking protein particle complex subunit 3)
- KIAA0319L (KIAA0319 like)
- RAB4A (RAB4A, member RAS oncogene family)
- SLC35A1 (solute carrier family 35 member A1)
- PLK2 (polo like kinase 2)
- HCCS (holocytochrome c synthase)
- AGO1 (argonaute RISC component 1)
- SRBD1 (S1 RNA binding domain 1)
- KRT7 (keratin 7)
- DNALI1 (dynein axonemal light intermediate chain 1)
- COX7A2L (cytochrome c oxidase subunit 7A2 like)
- CSRP2 (cysteine and glycine rich protein 2)
- LOC128966570 (alpha-amylase 1B)
- MOSPD2 (motile sperm domain containing 2)
- NLGN4Y (neuroligin 4 Y-linked)
- CTBS (chitobiase)
- TRPM8 (transient receptor potential cation channel subfamily M member 8)
- SHROOM2 (shroom family member 2)
- EIF2D (eukaryotic translation initiation factor 2D)
- DNAJC4 (DnaJ heat shock protein family (Hsp40) member C4)
- PCDHGA9 (protocadherin gamma subfamily A, 9)
- SLC12A6 (solute carrier family 12 member 6)
- AGO4 (argonaute RISC component 4)
- MSH2 (mutS homolog 2)
- LDHB (lactate dehydrogenase B)
- MRPS15 (mitochondrial ribosomal protein S15)
- HMCES (5-hydroxymethylcytosine binding, ES cell specific)
- NACC2 (NACC family member 2)
- HSF4 (heat shock transcription factor 4)
- ANKRD37 (ankyrin repeat domain 37)
- TMEM123 (transmembrane protein 123)
- TPK1 (thiamin pyrophosphokinase 1)
- ZMYM1 (zinc finger MYM-type containing 1)
- RTN3 (reticulon 3)
- CORO2B (coronin 2B)
- STK38 (serine/threonine kinase 38)
- ZNF778 (zinc finger protein 778)
- PPP1R9A (protein phosphatase 1 regulatory subunit 9A)
- SNTA1 (syntrophin alpha 1)
- LYRM9 (LYR motif containing 9)
- LYL1 (LYL1 basic helix-loop-helix family member)
